# Oxymetholone

Organism: Homo sapiens
Source: Enrichr library LINCS L1000 Chem Pert Consensus Sigs
Set type: genes differentially expressed after treatment with a drug or compound
Resource: https://maayanlab.cloud/sigcom-lincs/#/Download

Up-regulated or higher (248):
SYNM, DDIT3, EPB41L3, C1QA, SMOX, CSRP2, ZFAND5, SOCS6, TOX3, KRT7, TPSB2, C1QB, SLC7A11, SLIT2, PARP2, MYBPC1, GCLC, PHACTR2, AK1, ZFAND6, OGFRL1, LIPG, PDE4D, SLC12A2, TP53BP2,
CEP170, TSPAN8, UCHL1, YRDC, SLC22A4, CDC20, XBP1, ANXA3, SOWAHC, PDLIM4, PRG2, ODC1, COL4A6, FUT8, SQSTM1, NR0B1, SDF2L1, MAPK13, HTATIP2, IL13RA2, CALML5, CXCL1, PCNA, CD55, CXCL8,
INTS6, HSPA1A, C3, ABCC1, CYP4F11, SLC3A2, CHIC2, SNAPC1, AREG, SLC15A2, CDC42EP4, SACS, CABYR, FBXO11, LCK, FRZB, APOD, AZGP1, JCHAIN, LEPROT, TGFBR2, PIR, KRT19, TFF3, PTX3,
CDC73, STOM, FGF2, CSRP1, FABP4, MAB21L1, TIPARP, PTER, IGFBP4, GCLM, PSMD11, CDK17, BASP1, BTG3, PRDX1, SCGB2A2, HSPA13, TSPAN4, SIK1, KIF5B, TGFBI, FOSL1, TSKU, POU2AF1, SCAND1,
IL6ST, TMEM100, BUD23, ELF5, AKR1C1, ANXA5, SLC5A6, NQO1, KRT18, S100A12, BLVRB, LPL, ALDH2, CCL19, HSPA4L, SPP1, CKS2, PGD, EMP3, S100A9, IL6, CXCL3, S100P, ABCB1, GLRX,
TNIP1, CES1, SDC1, SORD, HMOX1, UGDH, SEL1L3, TRIM16, IL33R, ADO, GPM6B, EIF5, CDC27, ADIRF, SLC38A1, BHMT2, AXL, CD36, TFPI, CXCL14, PTHLH, DKK1, ARL4A, SNRPB, C1S,
KIF14, CORO1A, PAQR3, EAF2, GEM, SCGB1A1, CYP1B1, AKR1C2, TPSAB1, GPX3, TSC22D2, CXCL2, CHORDC1, HSPB8, TNFRSF17, KAZN, DNAJB4, DNAJB9, CXCL9, GLA, GPX2, ADH1B, BMP2, DNAJC6, MFAP4,
PERP, PFN2, TGM2, IGFBP6, LMO4, CLGN, OPN3, PRTN3, SPRY2, KEAP1, RBP4, MYH11, NAMPT, TXNRD1, CHRDL1, CXCL6, U2AF1, NSDHL, PYROXD1, GLRX2, GSTA4, SPEN, CKAP4, ABCA8, UBE2S,
ID1, STK17A, JMJD6, CEBPB, CAMP, IL11, MUC5B, MSLN, STAM, S100A8, MAFG, CD79A, NRIP1, PAGE4, ABHD4, PPP1R15A, BTG1, JMJD1C, BAG3, IRS2, RAD23B, TCIM, C1R, DNAJA3, DUSP5,
G6PD, ME1, CTH, AMMECR1, TOP1, AKR1B1, AKR1B10, ACOT9, SPART, ISG20, LTF, CANT1, SCAF4, ELANE, TRAPPC3, AKR1C3, TRIM36, PPIF, TCN1, NRCAM, CXCL13, DNAJB1, ALDH3A1

Down-regulated or lower (243):
PCGF2, HOXC10, SIRT3, SYNE2, SCG2, UBA7, IGFBP3, THY1, IGFBP2, PCOLCE, PRR15L, DMXL2, CFB, GRAMD1C, CIRBP, OSBPL3, LEF1, PFKM, CRABP2, PAN2, CLDN7, CA11, CST6, IFIT3, PPBP,
LY6E, CTSV, OAS3, RAMP1, TPST2, DDX60, ENO2, HEPH, BNC2, SLC3A1, OAS2, IFITM2, SUCLA2, SH3YL1, PBX3, CKB, HOXC4, COX7A1, IPO13, CLNS1A, SCD5, SNAP25, SC5D, IGFBP5, ZSCAN18,
GLUD1, ERAP1, MUC16, GOLGA8A, PDHB, INPP4B, NRGN, LIMA1, HNMT, INPP5A, SERPINI1, RRS1, HYOU1, PCP4, SFRP4, ANXA4, TRIB2, PRCP, SULF1, ADD3, TNNT1, NMU, ICA1, COL15A1, DGKA,
IL13RA1, RNF125, LRRC15, IL1RN, CHRNA3, NVL, F13A1, KIF2C, ENOPH1, COL3A1, ATP2B2, ZDHHC4, ACSL5, ZNF665, CRYM, CLEC11A, ZNF586, IL1RAP, SAMD9, IFITM1, OAS1, LYN, SHROOM2, CA12, GBP1,
POLR1D, EPB41L1, ESR1, PRKDC, RNASE6, GLUL, BLNK, OPHN1, VEGFB, SEZ6L2, P4HTM, HLA-B, TLN1, IFIH1, SPRR1B, PRUNE2, GBP2, BEX1, GATM, ZMAT3, SESN1, ESPL1, ZFAND1, MX1, EIF2S3,
HACD2, HOXA10, PECR, SLC39A4, SUSD4, RNF128, AHCY, COL5A1, EMX2, SCUBE2, CS, PEG3, BGN, IFITM3, ERBB3, IFI6, HOXB6, RCBTB2, HDAC9, SLC4A4, RGS10, RGS4, KLHL3, PCSK1N, IMPDH2,
TBXA2R, NREP, GSDMB, GOLM1, TTC3, TRIM22, KLK8, THBS2, MYO1D, SCG5, LAT2, ACSL1, CLIC3, NCAM1, APLP1, HOXB2, RBM34, TM7SF2, ISG15, SCN3A, ITM2C, SCGB2A1, ZMIZ1, PILRB, PDP1,
TPM2, RGL2, HPN, SELL, DOCK9, MPZL2, WDR7, SORL1, CD9, GRB7, CHL1, RERE, LGALS2, SLC25A4, HERC6, APBB1IP, ADCY1, CYFIP2, ACTA2, NOTCH1, CDH1, IFIT1, EFNB3, CPB1, FAM111A,
CCNB2, HOXB7, AKR7A2, HLA-DRB1, AIDA, RTP4, MME, PLEKHA1, GABBR1, DNM3, TFRC, FGFR3, NT5E, HOXC6, CRIP1, TSPAN12, PMM2, CAMK2N1, RAB25, RCN2, CAPG, HS3ST1, EIF5A, PHC1, NDUFV2,
PLCL1, LAMP5, PF4, NUSAP1, NDRG1, TOMM20, SULT1C2, SPINK1, NDUFB5, PROS1, COL1A2, DEPTOR, S100A4, ERBB2, PRKCA, ABHD2, IFI44, HERC5
